Organism: Homo sapiens
Source: Harmonizome dataset Tahoe Therapeutics Tahoe 100M Perturbation Atlas
Set type: drug perturbation
Association: gene-drug perturbation associations by differential expression of gene following drug perturbation
Measurement: gene expression by RNA-seq

Increased expression (100):
- FLNB (filamin B)
- NDRG1 (N-myc downstream regulated 1)
- TRIO (trio Rho guanine nucleotide exchange factor)
- MTSS1 (MTSS I-BAR domain containing 1)
- MYOF (myoferlin)
- PODXL (podocalyxin like)
- ANXA1 (annexin A1)
- LMO7 (LIM domain 7)
- ESYT2 (extended synaptotagmin 2)
- MSN (moesin)
- MYH9 (myosin heavy chain 9)
- ADAMTS16 (ADAM metallopeptidase with thrombospondin type 1 motif 16)
- DOCK5 (dedicator of cytokinesis 5)
- EZR (ezrin)
- POTEF (POTE ankyrin domain family member F)
- ITCH (itchy E3 ubiquitin protein ligase)
- EMP1 (epithelial membrane protein 1)
- NFATC2 (nuclear factor of activated T cells 2)
- APLP2 (amyloid beta precursor like protein 2)
- CD44 (CD44 molecule (IN blood group))
- LAMC1 (laminin subunit gamma 1)
- ITGA6 (integrin subunit alpha 6)
- HSP90B1 (heat shock protein 90 beta family member 1)
- MEF2A (myocyte enhancer factor 2A)
- ENO1 (enolase 1)
- PSD3 (pleckstrin and Sec7 domain containing 3)
- ANXA2 (annexin A2)
- PDLIM5 (PDZ and LIM domain 5)
- RAI14 (retinoic acid induced 14)
- RBM39 (RNA binding motif protein 39)
- CD55 (CD55 molecule (Cromer blood group))
- PLEC (plectin)
- GPRC5A (G protein-coupled receptor class C group 5 member A)
- PGK1 (phosphoglycerate kinase 1)
- MBNL2 (muscleblind like splicing regulator 2)
- IL1RAPL1 (interleukin 1 receptor accessory protein like 1)
- PPFIBP1 (PPFIB scaffold protein 1)
- LAMC2 (laminin subunit gamma 2)
- MYO10 (myosin X)
- PHLDB2 (pleckstrin homology like domain family B member 2)
- BCL2L1 (BCL2 like 1)
- ANKRD33B (ankyrin repeat domain 33B)
- VCL (vinculin)
- HERC4 (HECT and RLD domain containing E3 ubiquitin protein ligase 4)
- AKAP13 (A-kinase anchoring protein 13)
- ITGA2 (integrin subunit alpha 2)
- RIN2 (Ras and Rab interactor 2)
- PALM2AKAP2 (PALM2 and AKAP2 fusion)
- RICTOR (RPTOR independent companion of MTOR complex 2)
- PLS3 (plastin 3)
- CUL4B (cullin 4B)
- NCOR2 (nuclear receptor corepressor 2)
- MACF1 (microtubule actin crosslinking factor 1)
- IQGAP1 (IQ motif containing GTPase activating protein 1)
- KTN1 (kinectin 1)
- ASAP1 (ArfGAP with SH3 domain, ankyrin repeat and PH domain 1)
- ASAP2 (ArfGAP with SH3 domain, ankyrin repeat and PH domain 2)
- LRRFIP1 (LRR binding FLII interacting protein 1)
- GOLGA4 (golgin A4)
- TSC22D1 (TSC22 domain family member 1)
- COL17A1 (collagen type XVII alpha 1 chain)
- ATP2B4 (ATPase plasma membrane Ca2+ transporting 4)
- TPM3 (tropomyosin 3)
- FNIP1 (folliculin interacting protein 1)
- FNDC3B (fibronectin type III domain containing 3B)
- MCL1 (MCL1 apoptosis regulator, BCL2 family member)
- KMT2E (lysine methyltransferase 2E (inactive))
- CANX (calnexin)
- TGM2 (transglutaminase 2)
- SQLE (squalene epoxidase)
- LDHA (lactate dehydrogenase A)
- ABL2 (ABL proto-oncogene 2, non-receptor tyrosine kinase)
- SMAD3 (SMAD family member 3)
- PICALM (phosphatidylinositol binding clathrin assembly protein)
- MBNL1 (muscleblind like splicing regulator 1)
- NAB1 (NGFI-A binding protein 1)
- SLK (STE20 like kinase)
- CSNK1A1 (casein kinase 1 alpha 1)
- OGA (O-GlcNAcase)
- TTC3 (tetratricopeptide repeat domain 3)
- P4HA1 (prolyl 4-hydroxylase subunit alpha 1)
- CDK6 (cyclin dependent kinase 6)
- PLK2 (polo like kinase 2)
- RASAL2 (RAS protein activator like 2)
- CMIP (c-Maf inducing protein)
- DPYD (dihydropyrimidine dehydrogenase)
- SMG1 (SMG1 nonsense mediated mRNA decay associated PI3K related kinase)
- RND3 (Rho family GTPase 3)
- NRIP1 (nuclear receptor interacting protein 1)
- RBFOX2 (RNA binding fox-1 homolog 2)
- DCBLD2 (discoidin, CUB and LCCL domain containing 2)
- F3 (coagulation factor III, tissue factor)
- BLCAP (BLCAP apoptosis inducing factor)
- APP (amyloid beta precursor protein)
- FOXO1 (forkhead box O1)
- SLC35F3 (solute carrier family 35 member F3)
- HIVEP3 (HIVEP zinc finger 3)
- RUNX1 (RUNX family transcription factor 1)
- PTPN14 (protein tyrosine phosphatase non-receptor type 14)
- SUCO (SUN domain containing ossification factor)

Decreased expression (100):
TPT1, RPLP2, MT2A, PTMA, TMSB10, RPS21, RPS8, HLA-B, RPS19, RPLP1, RPL23, RPS24, RPL35A, RPL12, RPS6, RPS12, MT1X, RPS25, IFITM3, B2M, RPL11, RPS3, HNRNPH1, RPL30, PSMA7,
FTL, RPL31, RPL19, UQCRB, RPL36, RPL36A, SH3BGRL3, RPL9, RPS13, ALDH3A1, RPL37A, ATP5F1E, RPL26, RPL34, RPS27A, RPS23, IFI6, PDE4D, ISG15, RPL32, RPL35, B4GALT5, RPL27A, IFIT3, RPS29,
YWHAB, S100A6, RPLP0, S100A2, S100A10, HMGB1, RPL21, RPS27, RPS14, STC1, GUK1, RPL8, RPS4X, IFIT2, ST13, UQCRQ, RPS16, SPINK5, ROMO1, S100A9, VDAC1, SCD, CNRIP1, PARP14, HLA-A,
SLC25A5, RPL18, COX4I1, IFI16, COX7B, MGP, S100A4, RPL27, RPL37, SRP14, CBX3, ATP5MK, POMP, IER3, CYBA, GAPDH, NT5C2, IGFBP6, IGFBP4, MARCKS, ATP5MG, RDX, SLC25A37, PMAIP1, ID1

Set: Fingolimod (hydrochloride)_Hs 766T
Fingolimod (hydrochloride) perturbation in Hs 766T cell line (Tahoe Therapeutics)
